# Berberine (chloride hydrate)_NCI-H596

Organism: Homo sapiens
Source: Harmonizome dataset Tahoe Therapeutics Tahoe 100M Perturbation Atlas
Set type: drug perturbation
Association: gene-drug perturbation associations by differential expression of gene following drug perturbation
Measurement: gene expression by RNA-seq

Berberine (chloride hydrate) perturbation in NCI-H596 cell line (Tahoe Therapeutics)

Increased expression (100):
CXCL8, TENM3, ZNF638, ENO1, HSP90AB1, RABGAP1L, CRIM1, SPTBN1, SEMA3A, TXNRD1, RPS12, EIF3A, CARD16, IGF2, NAP1L1, RPS8, RPL31, MT2A, CMIP, NPM1, FTL, GBE1, TRIO, TTC3, DCBLD2,
ERRFI1, DOCK5, USP34, TXNIP, SYT1, PKM, RERE, ANKRD17, INTS6, SBF2, CTNNA1, P4HA1, PGK1, OXR1, RUNX1, SLC38A2, STK24, SQSTM1, LRBA, ITGB1, IGFBP3, PUM2, MYOF, PITPNC1, ROBO2,
RPS3, MKLN1, EGR1, AP3B1, RBPJ, PDE4D, DLG1, DST, AHNAK, RPLP0, CDC42BPA, SMAD3, NCOR1, SPOCK1, TBC1D22A, SPAG9, HNRNPC, SLC2A13, RPS6, COL6A3, FNIP1, GLG1, RPL26, RASSF8, LDHA,
B2M, ARID1B, ASH1L, YWHAZ, FNDC3B, EZR, SLC2A3, INHBA, MBNL2, GOLGA4, ANXA2, TMSB10, OGA, TPM4, SMURF1, FLNB, ANKRD12, SND1, EGFR, DOCK4, MYH9, MBNL1, RPL12, RPS24, ATRX

Decreased expression (100):
- FN1 (fibronectin 1)
- MDGA2 (MAM domain containing glycosylphosphatidylinositol anchor 2)
- GPC6 (glypican 6)
- STC1 (stanniocalcin 1)
- EXT1 (exostosin glycosyltransferase 1)
- VIM (vimentin)
- TPT1 (tumor protein, translationally-controlled 1)
- GAPDH (glyceraldehyde-3-phosphate dehydrogenase)
- ADAMTS6 (ADAM metallopeptidase with thrombospondin type 1 motif 6)
- MMP1 (matrix metallopeptidase 1)
- JMJD1C (jumonji domain containing 1C)
- IMMP2L (inner mitochondrial membrane peptidase subunit 2)
- MAGI2 (membrane associated guanylate kinase, WW and PDZ domain containing 2)
- NALF1 (NALCN channel auxiliary factor 1)
- CD55 (CD55 molecule (Cromer blood group))
- GRIK1 (glutamate ionotropic receptor kainate type subunit 1)
- FRMD4A (FERM domain containing 4A)
- LAMB3 (laminin subunit beta 3)
- MCL1 (MCL1 apoptosis regulator, BCL2 family member)
- GPRC5A (G protein-coupled receptor class C group 5 member A)
- CDH13 (cadherin 13)
- HSPA5 (heat shock protein family A (Hsp70) member 5)
- RORA (RAR related orphan receptor A)
- PTPN12 (protein tyrosine phosphatase non-receptor type 12)
- PDE10A (phosphodiesterase 10A)
- PTK2 (protein tyrosine kinase 2)
- NDRG1 (N-myc downstream regulated 1)
- ERO1A (endoplasmic reticulum oxidoreductase 1 alpha)
- SGIP1 (SH3GL interacting endocytic adaptor 1)
- MACF1 (microtubule actin crosslinking factor 1)
- EFNA5 (ephrin A5)
- PTPRM (protein tyrosine phosphatase receptor type M)
- CSNK1A1 (casein kinase 1 alpha 1)
- NFAT5 (nuclear factor of activated T cells 5)
- VMP1 (vacuole membrane protein 1)
- PTMA (prothymosin alpha)
- RICTOR (RPTOR independent companion of MTOR complex 2)
- ZBTB20 (zinc finger and BTB domain containing 20)
- ADARB2 (adenosine deaminase RNA specific B2 (inactive))
- HDLBP (high density lipoprotein binding protein)
- PRKCA (protein kinase C alpha)
- NUFIP2 (nuclear FMR1 interacting protein 2)
- FAM13A (family with sequence similarity 13 member A)
- SMYD3 (SET and MYND domain containing 3)
- CLTC (clathrin heavy chain)
- HIVEP2 (HIVEP zinc finger 2)
- BABAM2 (BRISC and BRCA1 A complex member 2)
- RAB7A (RAB7A, member RAS oncogene family)
- RCOR1 (REST corepressor 1)
- KMT2E (lysine methyltransferase 2E (inactive))
- ATXN1 (ataxin 1)
- ANKRD11 (ankyrin repeat domain 11)
- NIPBL (NIPBL cohesin loading factor)
- PARD3 (par-3 family cell polarity regulator)
- ARIH1 (ariadne RBR E3 ubiquitin protein ligase 1)
- HELZ (helicase with zinc finger)
- SERPINE2 (serpin family E member 2)
- GLIS3 (GLIS family zinc finger 3)
- RPS19 (ribosomal protein S19)
- MYO1E (myosin IE)
- FBXW7 (F-box and WD repeat domain containing 7)
- MAML3 (mastermind like transcriptional coactivator 3)
- NKD1 (NKD inhibitor of Wnt signaling pathway 1)
- KDM6A (lysine demethylase 6A)
- MYO10 (myosin X)
- ERC2 (ELKS/RAB6-interacting/CAST family member 2)
- RNF213 (ring finger protein 213)
- PSD3 (pleckstrin and Sec7 domain containing 3)
- TES (testin LIM domain protein)
- SETD5 (SET domain containing 5)
- RABGEF1 (RAB guanine nucleotide exchange factor 1)
- PPFIA1 (PPFI scaffold protein A1)
- TIMP3 (TIMP metallopeptidase inhibitor 3)
- HERC4 (HECT and RLD domain containing E3 ubiquitin protein ligase 4)
- PTPRN2 (protein tyrosine phosphatase receptor type N2)
- PHLDB2 (pleckstrin homology like domain family B member 2)
- RPL35A (ribosomal protein L35a)
- CUX1 (cut like homeobox 1)
- LMNA (lamin A/C)
- ZSWIM6 (zinc finger SWIM-type containing 6)
- SEC31A (SEC31 homolog A, COPII component)
- BIRC6 (baculoviral IAP repeat containing 6)
- RBM39 (RNA binding motif protein 39)
- DYM (dymeclin)
- UBE2D3 (ubiquitin conjugating enzyme E2 D3)
- CD44 (CD44 molecule (IN blood group))
- CCNI (cyclin I)
- FNDC3A (fibronectin type III domain containing 3A)
- MAP4K4 (mitogen-activated protein kinase kinase kinase kinase 4)
- DSCAM (DS cell adhesion molecule)
- USP15 (ubiquitin specific peptidase 15)
- PABPC1 (poly(A) binding protein cytoplasmic 1)
- MYCBP2 (MYC binding protein 2)
- NPAS2 (neuronal PAS domain protein 2)
- PPP1R10 (protein phosphatase 1 regulatory subunit 10)
- CALR (calreticulin)
- HSPH1 (heat shock protein family H (Hsp110) member 1)
- VCL (vinculin)
- APLP2 (amyloid beta precursor like protein 2)
- SEMA3C (semaphorin 3C)
